Organism: Homo sapiens
Source: Enrichr library LINCS L1000 Chem Pert Consensus Sigs
Set type: genes differentially expressed after treatment with a drug or compound
Resource: https://maayanlab.cloud/sigcom-lincs/#/Download

Up-regulated or higher (244):
ABHD17A, ACADVL, ACTN1, ADAMDEC1, ADAMTS5, ADGRL3, AKAP9, ALDH1A2, ALOX5AP, AMDHD2, ANAPC2, APBA2, AQP8, ARF3, ARHGEF12, ATM, B4GALT5, BBOX1, BIN2, BTBD2, BTN3A1, CA12, CA2, CAPN3, CASP10,
CCDC86, CCL4, CCND2, CD14, CD177, CD53, CD8A, CDC42EP4, CDK6, CEACAM1, CHI3L1, CHST2, CITED1, CKB, CLCA2, CLIP2, CLNS1A, COG2, COG5, COL3A1, COL4A5, CPSF1, CREB1, CRYAB, CST7,
CTSG, CXCL10, CYBC1, DAPK1, DDR1, DLD, DMPK, DMXL2, DNAJA3, DNAJB6, DNAJC24, DNM1L, DNTTIP2, DOCK2, DSP, DUSP2, EDEM3, EHBP1, EIF4H, ELP1, ELP5, EML3, EMX2, ENC1, EPHX2,
ERBB4, EXPH5, EXT1, EXTL2, FAM110B, FAM193B, FCGBP, FKBP11, FKBP1A, FLNC, G6PD, GABBR1, GALNT7, GATAD1, GFAP, GNAS, GRAMD4, GRIA2, GSAP, GSDMB, GSTA4, GSTP1, GYS1, GZMA, GZMB,
GZMH, HBD, HDDC2, HDGFL3, HNMT, HOXB2, HPGD, IFITM1, IFITM2, IFITM3, IGFBP2, IL2RB, IL32, IMPA2, IQGAP2, IRF4, ITGB2, KAZN, KBTBD11, KCNJ2, KLF9, KRT14, KRT16, KRT17, KRT5,
KRT6A, LCP2, LDHB, LEF1, LGALS8, LIMA1, LTF, MAGED1, MAPK6, MED24, MEIS2, MKNK1, MPHOSPH8, MPP1, MPPED2, MSRA, MYRF, NDUFA3, NEK7, NES, NNAT, NNT, NREP, NRIP1, NT5DC2,
NUCB1, NXT2, OBSL1, OGFOD3, OLFML2A, OXTR, P2RX4, PAN2, PCLAF, PCMTD2, PCNA, PDHX, PFKM, PGGHG, PLAT, PLBD1, PLSCR3, PNKP, POLR1D, POLR2J, POP5, POSTN, PRAME, PRF1, PRMT1,
PRSS21, PTP4A3, PTPRA, PWP1, PXMP2, RAP2C, RASGRP1, RBCK1, RESF1, RNH1, RPS4Y1, RTN2, RXRA, S100A8, SCGB1D2, SCN3A, SDC3, SELENBP1, SELENOP, SLC11A2, SLC16A1, SLC1A3, SLC25A11, SLC25A6, SLC2A1,
SLC2A5, SLC39A6, SLC4A4, SLC6A8, SMAD7, SORT1, SOSTDC1, SOX11, SPATA20, SPON1, SPRY1, SSX1, STK10, STK32B, TCF4, TCTA, TGFBR3, TLR4, TMEM168, TMEM259, TNF, TNFRSF21, TNFSF10, TNIK, TRIP6,
TYMS, UBE3B, UBE3C, UBL3, UQCRFS1, UTP20, VPS72, VWA8, WDR7, WT1, ZKSCAN1, ZNF146, ZNF22, ZNF266, ZNF43, ZNF518A, ZNF580, ZNF586, ZNF83

Down-regulated or lower (245):
SLCO3A1, TPPP3, NAV2, CEACAM5, SELE, PPP1R3C, DHCR24, CRISPLD2, UPP1, CRISP3, MAP1LC3B, MGP, STOM, INSIG1, TGFA, NUDC, LRRFIP1, ALDOB, ATP6V0B, CADM1, SERPINA1, CLDN1, CCN2, TBPL1, ROBO1,
C2CD2, GDF15, PNMA1, ANXA5, SYBU, ARL4A, IGFBP5, THBS4, MT1HL1, FRZB, NANS, TOX3, FGF13, KYNU, MYBL1, G0S2, MSMO1, GREM1, EIF5A, SPOCK1, ENPP1, PDGFRL, ARG2, AREG, ADGRG2,
COBLL1, ATP8B1, MT1X, SWAP70, BIRC3, ZNF721, ATG3, CCN1, CAB39, DNAJC1, GEM, SDC4, APOLD1, ADIRF, HEXB, TF, STAR, RTN1, FGG, LYZ, S100P, CPB2, NLGN4X, SQLE, GPRC5A,
RAB25, CEACAM6, CYP4B1, NPTX2, PPP2CB, CSGALNACT2, EZR, TOB1, ARHGAP29, PPP3CA, HMGCS1, RAP2A, IFI27, CES1, MMP3, HSPH1, ERP44, RGS5, AXL, MYH11, MBNL1, ELF1, PRELP, TXNDC9, NR2F6,
IFI6, RPS6KA2, THBD, TFPI, RAPGEF5, DPYSL2, COL14A1, TBL1XR1, DKK1, DNAJC6, MTFR1, SPINK1, ADGRG6, ZNF165, LMO2, APOA2, VWF, MT1F, DDAH1, SLC30A1, CPT1A, COLEC11, GPX2, PLAU, NT5E,
SLC39A8, NKX2-1, ENOPH1, PARM1, AGR2, DLK1, OGN, AHSG, IRS1, RFX5, ACAT2, VAMP8, ANXA1, LYL1, EPHX1, DPYSL3, CBR3, HHEX, ACKR3, GMDS, SAT1, ZNF160, MRPL18, TSPAN8, INSR,
TSPAN4, EMP2, RRAGD, DAXX, MT1H, CDH5, TPBG, CPE, TCP1, BEX1, AOC3, STK39, GNG11, PSMD11, TMBIM1, PCDH9, IFRD2, MCAM, ASPN, SGCE, NUTF2, CIAPIN1, BAG3, CNIH4, APOH,
APOB, PLN, ZBTB16, MAP4K4, TM4SF4, RHOB, BGN, MFAP4, CSGALNACT1, PSCA, CCNE2, NUP93, PLS3, COMP, FILIP1L, FOSB, CAST, ERG, SCD, ADH1B, KIF5C, SLC12A2, CKS2, CAV1, BMP6,
CLU, NSDHL, PLLP, CCNB1, TOMM34, SQSTM1, DPEP1, VCL, DNAJB4, F2RL1, NPY1R, AOX1, EPS8, COL15A1, EPCAM, HSPA1A, ALCAM, HSD17B7, CD93, CXCL2, C7, CLGN, ECM1, ATF3, MMD,
AHR, CACYBP, CXCL14, ICAM2, NEBL, ADGRF5, PPP2R3C, DUSP3, AFP, IL1R1, PHLDA1, CCL20, ALB, PCM1, SHCBP1, SGK1, COL10A1, CAV2, LRRC15, PRPS2

Gene list: KU-C104248
